A549 XAV-939 10UM 24H
Homo sapiens, Enrichr library Sciplex Drug Perturbation Signatures 2025

Set type: genes differentially expressed after treatment with a drug or compound
Resource: https://jaspar.elixir.no/

Up-regulated or higher (500):
AATF, ABCC1, ABCD3, ABCG2, ABHD2, ABR, ACACA, ACOD1, ACTG1, ACTR2, ADSS2, AFG2A, AGTPBP1, AHCTF1, AHNAK, AHRR, AKAP12, AKAP13, AKR1B1, AKR1B10, AKR1C3, ALCAM, ALDH3A1, ANKRD11, ANKRD28,
ANO10, ANXA1, ANXA2, APLP2, APP, AQP3, AREG, ARHGAP18, ARHGAP29, ARHGAP35, ARHGDIA, ARHGEF7, ARID4B, ARPC1B, ARSD, ASCC3, ASH1L, ASPH, ASXL2, ATF4, ATP11C, ATP1A4, ATP2A2, ATP2B1, ATP5F1B,
ATP9B, ATRX, AURKB, AUTS2, B4GALT5, BAZ2B, BCAR3, BICC1, BLTP1, BLTP2, BLVRB, BMPR2, BPTF, BRIP1, BRWD1, CA12, CA8, CALR, CALU, CAMSAP2, CAMTA1, CAPN1, CAPZB, CARMIL1, CARS1,
CBX5, CCDC6, CCZ1B, CD320, CD81, CDC37, CDC42SE2, CDC50A, CDK6, CDKL5, CDS2, CELF1, CEMIP, CENPE, CENPF, CENPP, CEP350, CFDP1, CHCHD2, CHCHD3, CHD1, CHD4, CHD6, CHD8, CHD9,
CHORDC1, CHURC1, CKAP4, CLASP2, CLU, CNNM3, COP1, COPA, COPZ1, COX4I1, COX8A, CSDE1, CTBP2, CTNNA1, CTNNB1, CTSC, CUL3, CXXC1, CYB5B, CYBA, CYP1B1, DAPK1, DCTN1, DCTN2, DDX3X,
DENND4C, DESI2, DHDDS, DHX15, DHX57, DHX8, DIAPH1, DIAPH3, DIPK1A, DLG1, DNAJC1, DNAJC10, DNAJC7, DNM1, DOCK10, DPP9, DPYSL2, DSPP, DUSP4, DYM, E2F3, EEF1B2, EFNA5, EGFR, EHD2,
EIF2AK1, EIF4G1, EIF5B, ELF3, ELOVL6, EMSY, ENO1, EP400, EPN1, EREG, ESF1, EZH1, FADS2, FAF2, FASN, FBXL7, FBXO17, FGD6, FKBP4, FLII, FMNL2, FNBP4, FNDC3B, FOXK2, FRAS1,
FTL, FTO, GAPDH, GCLC, GDF15, GFPT1, GIPC1, GLB1, GLIS3, GNG12, GNL3, GNPDA1, GOLGA4, GPAT3, GRB2, GSR, GSTK1, GTF2I, H2AZ2, H3-3B, HDGF, HDGFL3, HECW1, HIF1A, HIP1,
HIPK2, HLCS, HMGCS1, HNRNPR, HNRNPU, HPCAL1, HSP90AA1, HSP90AB1, HSP90B1, HSPA4, HSPA5, HSPBP1, IGSF11, INTS10, IRAK1, IRAK2, IRF3, ITPRIPL2, JUND, KANSL1, KCNK6, KCTD1, KDELR1, KDM5A, KIAA1549,
KIAA1958, KIF4A, KIF5B, KLHDC10, KPNA1, KPNB1, KTN1, LAMA4, LDHA, LDHB, LDLR, LMO7, LOXL2, LPAR1, LRCH3, LRP5, LRP6, LRRFIP1, LSM14A, M6PR, MACF1, MAML3, MAP1B, MARCHF7, MARK2,
MBOAT2, MCM4, MCM7, MDN1, MEAK7, MEF2A, METAP2, MKI67, MMAB, MPG, MRC2, MTDH, MUSK, MYH9, MYO1B, MYO5A, MYO9A, NAA25, NAV2, NCKAP1, NCOA7, NDRG1, NDUFB9, NEBL, NF1,
NFE2L1, NIN, NIPA1, NIPBL, NOP56, NPAS2, NPEPPS, NQO1, NR5A2, NRCAM, NRG1, NRIP1, NRP1, NUCKS1, NUP155, NUP62, NXN, OAZ1, OCIAD1, OPA3, OSBP, P4HA1, P4HB, PABPC1, PACSIN2,
PCDH9, PCDHB16, PCYOX1, PDIA4, PDIA6, PDSS2, PEAK1, PGK1, PGRMC1, PHACTR4, PHF14, PHGDH, PIK3C2A, PIP5K1A, PIR, PJA2, PKM, PKN1, PLD3, PLEC, PLEKHB2, POFUT4, POLA1, POU2F1, PPARG,
PPP1CA, PPP2CB, PPP2R1A, PPP2R2A, PRAG1, PRDX1, PRDX4, PREPL, PRKDC, PRP4K, PRRC2B, PRRC2C, PRXL2A, PSMA7, PSMD11, PTGS2, PTK2, PTPRA, PXMP2, RABAC1, RAD51B, RAI14, RBCK1, RBM15, RBM20,
RCN1, RECQL, RETSAT, RGS17, RICTOR, RMP64, RNASE1, RNF111, RNF213, RNF216, RNF24, ROCK1, ROCK2, RORA, RPL15, RPL5, RPL8, RPLP0, RPRD2, RPS12, RPS16, RPS17, RPS2, RPS24, RPS3,
RPS4X, RPS6, RPS9, RRBP1, RREB1, RTF1, RTN4, S100A4, SART1, SCAF1, SCAF8, SCAPER, SCD, SEC23A, SEMA3A, SET, SFSWAP, SFXN1, SH3KBP1, SIN3A, SLC16A3, SLC1A5, SLC25A13, SLC2A6, SLC33A1,
SLC38A1, SLC3A2, SLC41A2, SLC6A6, SLC7A11, SLC7A5, SLFN5, SLK, SLMAP, SMAD3, SMC4, SMC6, SMG1, SOAT1, SON, SPAG9, SPECC1, SPIRE1, SPIRE2, SPTAN1, SPTBN1, SQLE, SQSTM1, SRRM2, SRSF7,
ST8SIA4, STAG2, STAT1, STK32B, STT3A, STT3B, SUCO, SUPT3H, SUSD1, SWAP70, SYNGR2, SYT1, SYT17, TDG, TERF2, TGFB1, TGIF1, THG1L, TIMM50, TIPARP, TJP1, TKT, TLK1, TLK2, TMEM120B,
TMEM214, TMEM97, TMSB10, TNFRSF21, TOP2A, TOP2B, TPI1, TPR, TPRA1, TRAPPC9, TRIB3, TRIM28, TRIO, TTC3, TTPAL, TUBA1B, TXN2, TXNRD1, UBB, UBC, UBR2, UBXN4, UGCG, UGDH, ULK2,
UNC13A, URI1, USP9X, VGLL4, VIM, VPS13B, VPS13D, VTI1A, WASHC4, WASL, WDR11, WIPF2, WNT7B, XRCC5, XRCC6, YEATS2, YY1, ZC3H7B, ZDHHC20, ZFP36L1, ZFX, ZMYND8, ZNF106, ZNF217, ZNF518A

Down-regulated or lower (500):
PPP2R5E, ALPK2, MYO5C, IL15, PDE3A, NCKAP5, GRID1, RPH3AL, DARS1, ATXN2, CRIM1, CENATAC, FGG, BCAS1, FAM168A, GPATCH8, LUC7L3, COMT, FILIP1, PARD3B, MBNL1, PMS1, VAC14, PPP4R1, EPS8,
MACROD2, ARIH1, ANP32A, ATAD2B, RHEB, TM4SF20, EVA1C, EML4, KSR1, VPS13A, RAB11FIP3, RBM39, PPFIA1, CXCL5, TBC1D5, ALDH1A1, NNMT, DUSP16, PLEKHA5, PDE6D, MARCHF5, ITGB1, NHP2, MTCH2, NBEA,
USP14, MAP7, STYXL1, ARL15, ZFAND6, DGKD, GRIN2D, AGFG1, TNPO1, SAP30BP, THRB, ITSN2, SLC39A9, BAIAP2L1, RGS3, SH3D19, KRT81, TANC2, ANKS1B, LDLRAD4, EMC7, MAP4K4, ERGIC1, NBAS, CSTPP1,
SLC25A1, ZSWIM6, ECT2, CTDSPL2, THSD4, BRD4, SUMF1, PDE8A, IGFBP3, CCDC57, ABLIM1, MUC13, AAGAB, FOXP1, DPP8, CCT3, ANKRD44, EZR, FOXK1, AOPEP, ZNRF3, RPLP2, CP, UNC13B, DYNC1H1,
MYLK, PPP1R9A, IFT56, CTSD, RFX3, SIK3, ITCH, PAPOLA, KIF21A, AKAP1, MYO1E, POC1B, TEX2, SERPINE1, SEPTIN9, FLNB, TMEM65, IMMP2L, TRIM37, ZRANB3, OSBPL9, CCDC138, MAML2, RAB7A, LARGE1,
GPC6, GPRIN3, SEPTIN11, ATXN3, RBM6, TBC1D8, POLR2L, THSD7A, TTC19, ATP1B1, CAMKMT, RBM23, TANGO2, GATAD2B, ADCY8, SLC12A2, AGR2, PLCH1, HOMER2, DNAAF9, PMEPA1, PKP4, PACS1, RGS20, TP63,
FASTKD1, TPCN1, STRN, SHANK2, AKT3, PRKAR1B, LIMCH1, FAM234A, CCDC92, WTAP, CEMIP2, GPX2, FGB, SFXN5, PLAA, LDAH, MMS22L, MSRB3, TTC6, SNAP25, GAN, ABL2, PDIA3, ACBD3, PPP1R12B,
TEAD1, ST6GAL2, PTPRK, SETD5, RPN2, FBXL18, LRPPRC, LARP4B, ZMYM2, METTL2B, RARRES1, RPGR, PLD5, MED13L, PAPPA, LANCL1, DIP2B, ANKH, DLG5, PALLD, PNKP, TFPI, CAMK1D, RSU1, ZSWIM5,
VCAN, TBCK, MCM8, PER2, NR1D2, DCAF12, PANK2, ABCC2, LPGAT1, GCNT2, TACC2, R3HDM1, VMP1, IQCJ-SCHIP1, AKR1C2, SDCCAG8, CPLX2, XIAP, PDE7A, SLC45A4, DDX24, TLN1, UGP2, BAG1, NMT1,
CSGALNACT1, KIF3B, NUFIP2, ANAPC16, PTPRF, IGF1R, ZFP36L2, SSH2, SOCS6, RC3H1, KRT8, ELF2, KRT18, SLC16A4, TET3, SEL1L3, IL18, GRAMD1A, PLPP1, NECTIN2, RAPH1, LLGL2, SYNE2, MSI2, HDAC4,
CUX1, GLYR1, ANXA4, CACNA2D1, USP3, MYO15B, ZNF638, SREBF1, CD99L2, TPM4, CREB1, CCND1, FLAD1, ERRFI1, MTCL1, TCERG1, PRMT7, ZBTB20, NBR1, GMDS, CMIP, CADM1, INTS4, FRMD3, PRKCA,
HNRNPF, AKR1C1, PDE1C, GOLPH3, TGFBR3, NCOR1, INPP4B, EHBP1, GPR39, VCP, TM7SF3, RAB35, WWOX, PIK3CB, PCED1B, AP1S3, RERE, RPS11, RIOK3, TGFBR2, SMIM14, CYSTM1, NR4A2, MYO10, TYW1,
HOOK3, ABCB8, PCSK5, PBX1, PTP4A2, PPP4R3A, GNB1, GPRC5A, HELZ, ARHGEF11, PON2, LMNA, ANKFY1, PPIP5K2, RAB10, DEAF1, FHIT, HSPA9, FUT8, DUSP5, PLEKHA7, DOCK5, SPIDR, CYRIB, PPM1B,
PDE7B, GOLPH3L, CYFIP1, NTRK3, CNTNAP3B, CLDN2, PDK4, ACAD10, RPL28, WWC1, JUP, KYNU, MUC5AC, PTP4A1, MGLL, PDLIM5, FN1, TNKS, GPCPD1, UBE2G1, VDAC2, BASP1, ANTXR1, HERC4, HEATR5A,
NEO1, AHI1, WWTR1, NAALADL2, ANKRD17, SATB2, SLC22A23, RSRC1, COBL, PRSS23, PARK7, MGST3, EIF3M, TPX2, APPL2, FBXL17, SMARCC1, BICD1, THADA, PTPRM, GABRB3, CLASRP, C5, PM20D1, CPNE4,
UNK, RABEP1, PRR14L, BIRC6, TOGARAM1, MPRIP, COL4A4, RHPN2, QSER1, MSH3, LINGO2, CACNA1D, ZXDC, AVL9, AVPI1, KIF3C, RDX, MRPL33, ABL1, MTUS1, NEDD9, ZFHX3, PTPN12, MEGF9, HM13,
BCL2L1, RBM47, TCF12, ABCC3, CRK, SMOC1, PDE4B, FCF1, CNKSR2, ETNK1, FCGBP, LAPTM4B, TNKS2, NFAT5, TFCP2, PARD3, HDLBP, VSIG10, ARHGAP26, EYA3, GRAMD1B, SETBP1, PDS5A, GMCL1, PIGT,
ERC2, ZFAND3, MYCBP2, CYP24A1, LAMB1, S100A11, RPL29, RANBP10, CLPTM1, MPP3, IRS2, SLC35D4, ZKSCAN1, GON4L, DDX56, TUBD1, RASAL2, UBE2D2, AK1, PDZD8, LCLAT1, NUP153, WDR33, ZCCHC10, RBFOX3,
WAC, KIF13B, ATAD2, MKLN1, PHLPP1, HGD, SRGAP1, PHACTR2, HP1BP3, CSNK2A2, VPS54, ARRB1, DCAF6, RNF19A, EGLN1, DTNB, ACTN4, SMU1, TOM1L2, ATP10A, NSD2, NOSTRIN, NR4A1, RBM26, RALGAPA1,
TOB1, PLCB1, PDE4D, SLC25A21, MCU, SLC35F3, MDM2, GPHN, SMYD3, EPHX1, PUM2, ANK3, BMPR1B, SCMH1, KLF5, SLC7A7, PIAS1, MIPOL1, DENND5B, PDE10A, PHYKPL, AGO3, CORO2A, CD44, GNAQ
